# HAO2

Organism: Homo sapiens
Source: Harmonizome dataset LINCS L1000 CMAP CRISPR Knockout Consensus Signatures
Set type: gene perturbation
Association: gene-gene associations by differential expression of gene A following perturbation of gene B
Measurement: gene expression by L1000 assay

hydroxyacid oxidase 2 (long chain). This gene is one of three related genes that have 2-hydroxyacid oxidase activity. The encoded protein localizes to the peroxisome has the highest activity toward the substrate 2-hydroxypalmitate. Alternative splicing results in multiple transcript variants. [provided by RefSeq, Jul 2014] (NCBI Entrez Gene Database, 51179)

Increased expression (250):
HSPA1A, ISG15, NIBAN1, IFI44L, CXCL14, IFI6, FABP4, TIMP3, CXCL13, XIC, IFI44, MYBPC1, SC5D, PLA2G2A, FSTL1, A2M, IFIT1, SELENOP, MAN2A1, SOX9, MALL, LMO3, MX1, SIRT3, SYNM,
LSM5, GEM, TENT5A, RNASE1, CXCL10, EIF5B, CHI3L1, AREG, SNX7, CA2, F13A1, TGFBI, TXNDC9, MBNL2, PMP22, NNMT, SLC16A1, NEDD4, PPP1R3C, CAV1, HERC6, DYNLL1, TFPI, APOD, ABHD3,
SLC26A3, CNN3, RSAD2, TM4SF1, CADM1, ITM2A, HPGD, ITGAV, MIR22HG, GABRE, ZEB1, BEX3, PGGHG, IFNGR1, FN1, EMP1, GLS, IFIT3, PHACTR2, COL4A5, PSMD10, CTSZ, MTUS1, SLC30A1, LPAR1,
PLPP1, C1S, HSPE1, ATP9A, RAPGEF2, DNAJA3, FEZ2, PCP4, PDGFC, FBN2, PIGG, REEP5, C1QB, ANXA3, GOLM1, IL32, OAS3, INPP4B, SLC38A1, TMED5, ZNF281, AKR1C3, ARMCX3, IL13RA2, SLN,
PFDN4, ALOX15B, NPY1R, LY96, MERTK, ZBTB16, CKS2, RTN2, GLRX, GSN, CD320, FAM110B, DDR2, ELL2, SPINK1, CD163, MFAP4, IL11RA, C1QA, COL6A1, GNAS, CFB, MOB4, LAMB3, NPC1,
ARID4B, THBS4, PLAU, ABHD6, MLLT11, IFI27, SLC75A1, LRRFIP1, MEOX1, PRKCB, NIT1, TPBG, IFITM1, MMP9, MICAL2, OLFM4, CPE, SPARCL1, CD151, PLIN1, PCSK6, G0S2, CCNG2, PCLAF, GIMAP6,
MMP2, CD99, CCL19, GPRC5A, SEL1L, CYTL1, MFAP5, DES, TNFAIP8, CTSK, IL6ST, CLEC3B, SEPTIN10, XAF1, IRF7, OAS1, DHRS7, SCUBE2, ANKRD11, NTRK2, JCHAIN, CKM, FUT8, IGFBP5, ELOVL5,
IFIT2, POLR2D, CXCL11, TIPARP, PLS3, CD55, ARID5B, TENT4A, DDX60, MDFIC, TRIM22, ANKMY2, LGALS3BP, PKIA, AKR1C2, CIDEC, TMEM87A, CCL8, BTG3, STC2, IFI35, MAOA, HERC5, FOXF1, RIGI,
ARPP19, CHI3L2, PLVAP, TIMP1, TRIO, TSPO, ACTN2, RPS27L, SOCS1, TBX3, STAB1, TMEM41B, GRK5, HGSNAT, TCEAL9, SPRY1, S100A10, GNG11, FYB1, C1GALT1C1, DYRK3, MMD, SOX11, SOD2, ACTC1,
HSD17B2, AKR1C1, COMP, CDA, TSPAN13, SLC20A1, FAM13A, CTSL, MYL2, IFIT5, REV1, SERINC1, WTAP, DUSP5, UQCR11, NCOA2, ITPR3, SH3BGRL, HHEX, ENPP1, FBXL12, PLEKHM1, COXFA4, COX7A2, NECTIN3

Decreased expression (250):
ASRGL1, SCGB2A1, PROM1, CLDN10, RPS4Y1, FMO1, SLC47A1, NEBL, FGFR3, RAB11FIP1, STK10, GUCY2C, VCAN, CSTA, VNN1, COLEC11, LCN2, SLC3A1, RFC2, RARRES1, AOX1, SMARCD2, SCNN1A, DDX11, HS3ST1,
CYBA, FXYD2, EIF4B, GALNT14, CALB1, WNT5A, MUC16, SLC44A4, NVL, PEG3, OXA1L, TRIB2, BPHL, BAMBI, SNCA, CDKN1B, FMO2, C7, FCN1, BGN, AKR7A2, HAL, FGFR4, EPCAM, RNF167,
LASP1, EHD3, KCNJ16, MAL, FERMT1, U2AF1, GDI2, SMARCB1, ASCL1, AKR1A1, EIF3D, KLK8, CIRBP, PRMT1, ERAP2, AEBP1, AP2M1, HSP90B2P, AQP3, DZIP1, CCDC81, SERPINB2, CLEC11A, CRISP3, PSPH,
TBXA2R, OGDHL, EYA2, ID4, ETFB, DNTT, PLLP, GMDS, FOXL2, PCSK1N, PLK1, PTGER2, PPP1R15A, EIF3L, DHTKD1, SPON1, FOSB, NCALD, SDC1, BBOX1, MID1, H1-10, ERP29, BIRC5, LEFTY1,
AKT1, BSCL2, PGAP4, ARID4A, ARRB2, TCF21, SNU13, EIF4EBP1, EHF, CYP4F3, PDLIM2, S100P, GRAMD1C, THBS2, GATM, GYPC, TXNL4B, FAM149A, ALDH3B1, EIF4A1, CLIP2, CCR2, COPS7A, HPCAL1, CDC25B,
PCGF2, GPI, IMPA2, PAH, ATF4, KLHDC8A, CCNB1IP1, CYB561, CLDN7, NQO1, GAD1, MEIS1, POLDIP3, PLEKHS1, S100A8, MYH10, ATXN7L3B, S100A7, SPINT2, BHMT, UBE2S, SEL1L3, ST3GAL4, SLC1A5, TKTL1,
DCXR, RIPK4, ADAP1, ANXA6, COPA, BMP7, PODXL, E2F2, GNPTAB, NT5DC2, ATP2C2, GBA3, COG7, INAVA, EMX2, M6PR, TADA2A, TCEAL2, DEFB1, GPNMB, GATD3, ALDH1A1, PHLDA1, XRCC6, C2CD5,
FXYD3, PUF60, SNHG32, PTPRZ1, RPS6KA1, FBP1, PRKD1, NUDT21, SLC6A1, SLC18A1, TDP1, CHST1, S100A12, FOXC1, PDZK1IP1, CDH3, RAB25, KLK10, B9D1, DCPS, SLC12A1, CCDC198, DIRAS3, LMCD1, PAFAH1B3,
LTA4H, MUC5AC, KLK6, PLXNB2, KLK11, G6PC1, ALDH6A1, ALDH5A1, SERPINA5, CREB3L1, KYNU, WNT4, FAM53B, UMOD, HMGA1, QPCT, IDH2, MAGEA3, EPRS1, GCH1, PHB2, S100A14, ALDH3B2, ITGAE, COL4A3,
METRN, VOPP1, VLDLR, HNRNPF, C14orf132, NAP1L3, LSP1, PSAP, SLC25A11, MUC5B, SORL1, SEPTIN9, BSPRY, RFNG, LIG1, TYRP1, HMGN2, PIR, SERPINB6, TSPAN12, SHMT2, ERBB3, CFAP298, FCN3, GCHFR

Link: https://ncbi.nlm.nih.gov/gene/51179
